Organism: Mus musculus
Source: Enrichr library RummaGEO DrugPerturbations 2025
Set type: genes differentially expressed after treatment with a drug or compound
Resource: https://rummageo.com/

Down-regulated or lower (546):
Aaas Abcc3 Abhd10 Abhd5 Acmsd Acod1 Acp1 Acsm1 Adam19 Adamts4 Ajuba Akr1b1 Alg8 Ampd1 Ankle1 Anln Anpep Anxa2 Aox1 Ap2m1 Apex1 Arhgap11a Arpin Artn Asf1b
Aspm Asrgl1 Atg7 Atic Atp2b2 Rad54l Aunip Aurka Aurkb Birc5 Blmh Bub1 Bysl Ca8 Cad Calca Calm2 Calu Cand2 Caskin2 Catsperh Cbr1 Ccdc69 Ccn4 Ccna2
Ccnb1 Ccnb2 Ccnd1 Ccne1 Cct2 Cd276 Cdc20 Cdc23 Cdc25c Cdc42se1 Cdc45 Cdca2 Cdca3 Cdca5 Cdca8 Cdipt Cdk1 Cdk18 Cdkn2c Cdkn3 Cdt1 Cdx4 Cela2a Cenpa Cenpf
Cenpn Cep55 Chaf1a Chaf1b Champ1 Chd1l Chic1 Chrdl2 Chst1 Chtf18 Ckap2 Ckap2l Ckap5 Clcf1 Clptm1l Clspn Cmas Cobl Col12a1 Col15a1 Colgalt2 Copb2 Copg1 Cops4 Cops5
Coro1c Creg1 Cs Ctc1 Ctps1 Ctps2 Cyb5a Cyp17a1 Cyp1a1 Dapk2 Dbn1 Dcaf4 Ddx1 Ddx24 Depdc1a Depdc1b Depdc7 Derl1 Cit Dhx37 Diaph3 Dio1 Dlgap5 Dll1 Dnaja3
Dnmt1 Dpagt1 Dppa5a Dtx4 Dusp9 Dysf E2f2 E2f6 Ect2 Eepd1 Eif3b Eif5a Elovl1 Enc1 Endod1 Entpd5 Ephb2 Ephx1 Erc2 Ercc3 Ercc6l Espl1 Ets2 Exoc3l4 Exosc8
Ezh2 Fam107b Fam114a1 Fam171a1 Fam3a Fanca Fancd2 Fanci Fbxl14 Fen1 Fez2 Fignl1 Fkbp1a Fmo5 Fnbp1 Fndc3b Fndc5 Fosl2 Foxm1 Fyb2 Fzd10 G3bp1 Gas2l3 Ginm1 Glrx
Gmnn Gna14 Gnat2 Golga7b Gorasp2 Gphr Gpr84 Gprc5a Gprc5c Grhl3 Grhpr Gria3 Gstt1 Gtse1 Gsr H2az1 Hand2 Hapln4 Hars1 Hat1 Heatr1 Helq Hmgb2 Hmgcs1 Hmgn1
Hmmr Hnrnpab Homer3 Hopx Hrk Hs3st6 Hspa14 Hspd1 Hunk Idh1 Igsf11 Ikbke Il33 Inava Incenp Insc Ints7 Ipo13 Ipo4 Iqgap3 Irak3 Itpripl1 Jazf1 Kctd7 Kdm8
Kif11 Kif14 Kif20a Kif20b Mpp1 KIF4A Klf16 Kmt5a Knstrn Kntc1 Kpna2 Kpnb1 Kti12 Lacc1 Larp1b Lhx6 Lig1 Limk1 Lmnb1 Lratd1 Lrr1 Lrrc46 Lrrc59 Macroh2a2 Mad1l1 Mad2l1
Maged2 Mal2 Mast2 Mastl Mcfd2 Mcm2 Mcm3 Mcm4 Mcm5 Mcm6 Mcm7 Meig1 Melk Mesp2 Mfsd11 Mical1 Mical2 Mis18a Mis18bp1 Mki67 Mlxipl Atr Mmp19 Mms22l Mns1
Mogs Morf4l2 Mrap Mrps22 Msh6 Mthfd1l Mtmr11 Myadm Mybbp1a Mylk Myo7a Myom3 Nbas Ncald Ncapd2 Ncapg Ncapg2 Ncaph Nde1 Nebl Nedd9 Neil3 Nek2 Neurl1b Nfe2l3
Nipa1 Nmral1 Nmt2 Myc Nolc1 Nop2 Nop56 Nr1i2 Nr1i3 Nrm Nuf2 Nup107 Nup205 Nup35 Nup93 Nusap1 Odc1 Oip5 Ostf1 P2rx4 P3h1 Pa2g4 Pacc1 Pard3b Parpbp
Pbk Pcna Pcsk9 Pde6b Pdhb Pdlim7 Pdzk1 Pepd Pfas Pfkfb4 Pgap2 Pgd Pgk1 Pgm1 Pgrmc1 Pif1 Pik3cb Pkmyt1 Pkn3 Pla2g15 Plekha7 Plk1 Plk4 Pls1 Pnliprp1
Pnpla5 Podn Pola1 Pold1 Pole Polq Ppl Ppm1g Ppp1r36 Ppp1r42 Pprc1 Prc1 Prdx3 Prelid2 Prmt5 Prmt7 Prok1 Prom1 Prr11 Prrt1b Prss8 Psd4 Psmc1 Psmc3ip Psmd11
Psmd12 Psmd8 Pspc1 Ptch2 Ptgr1 Ptk7 Pum3 Pygb Pygl Rab3b Racgap1 Rangrf Rap1gap Rarres1 Rbbp7 Rbbp8 Rbl1 Rbp1 Rcc1 Rdh11 Recql Reep1 Rfc4 Rhoc Rnpep
Rnps1 Rpap1 Rpl3 Rps4x Rrm1 Rrm2 Rrp12 Rtel1 S100a11 Sack1d Sack1g Sae1 Samd4 Samm50 Sar1b Saxo6 Scamp5 Sec61a1 Sel1l3 Septin11 Septin9 Serpina6 Setdb1 Sgce Sgo1
SGO2 Sgpl1 Sh3bp2 Shcbp1 Ska1 Ska3 Slc10a2 Slc17a8 Slc1a4 Slc23a2 Slc25a37 Slc27a4 Slc34a2 Slc39a4 Slc39a6 Slc49a3 Slc6a9 Slc7a5 Slc7a7 Slc9a8 Smc2 Smoc2 Smpd3 Snd1 Snip1
Snx12 Snx24 Sorcs3 Spag5 Spata24 Spc25 Spdl1 Specc1 Spryd7 Spsb4 Sptlc1 Sqle Src Srm Srprb Srxn1 Ssx2ip St7 Stbd1 Stk40 Stmn1 Stt3a Stx18 Synpo Tacc3
Tagln2 Tbc1d10b Tbc1d24 Tbc1d31 Tbcel Tbl2 Tbrg1 Tc2n Tcf19 Tedc1 Tfb1m Tfcp2l1 Tgm2 Thnsl2 Thoc6 Thop1 Thsd1 Tie1 Tigar Tlnrd1 Tmed10 Tmem109 Tmem184b Tmem214 Tmem43
Tmem97 Tmprss2 Tmprss7 Tmtc4 Tnfrsf19 Top2a Topbp1 Tor1a Tor1b Tpm1 Tpx2 Trem2 Trip13 Troap Trub2 Tsen2 Tsku Ttk Ttll1 Ttll12 Tuba1b Tuba8 Tubb4a Tubb6 Tubgcp2
Txlna Txndc5 Ube2c Uck2 Ugdh Uhrf1 Umps Usp43 Vars1 Vcp Wdr62 Wnt5b Rad51 Xrcc2 Ybx3 Ywhah Zbtb8a Zfp687 ZNF205 Zwint

Gene list: GSE186654 1 V 3 TCPOBOP MOUSE
Study: GSE186654
